# TAF1C

Organism: Homo sapiens
Source: CM4AI KOLF21J CRISPRi Gene Perturbation Atlas, Harmonizome

Up-regulated genes (384):
CD86, BEST4, ELFN1, MAPK8IP2, ACSL5, GAS2L2, SPATA20, RNF121, CCDC78, ASB18, LEKR1, TBX6, COL1A1, STK31, PCDHGA9, FBXO4, PARVB, TPST2, PAG1, SLC26A6, ZNF717, XKR9, TMEM50A, PSCA, YAP1,
ARR3, MYRF, RNF207, MARCHF3, OLIG3, GIPR, TCTN2, NDST3, TMEM233, HCRTR2, RPS27L, RBP5, BTBD9, ARFGEF1, SLC5A8, FXYD3, SIT1, ARSL, NALF2, DDX19A, DDX10, TRUB2, PLD6, ARSK, ANKRD37,
FCER1G, RAET1E, EMILIN1, TMEM223, CIITA, TMEM275, TBXA2R, TBC1D3L, GPR20, MBOAT4, LGALS14, MYL3, ADAT3, CELF4, FIBCD1, ADCK1, DENND3, EGFL8, PKHD1L1, IL17C, FOXL2, ZNF397, H2AC21, TM6SF1, CCDC12,
PTPN2, CRYZL2P-SEC16B, SLC44A4, KLHL32, CRHBP, FPR3, ARHGAP5, AFAP1, ACOT6, GPR33, NEFH, SIAH3, SMKR1, CR1, ASB7, SLC20A1, TMEM61, BHMT, GPRC6A, DYNLT3, CCDC63, AOAH, BAZ2B, ALS2, ETNK2,
LGALS4, ASAH2B, SH3BGRL2, ACTR10, PCDHB11, ARID4A, SNCB, TXNDC5, SCIMP, GDF3, ARL13B, TRPA1, CACUL1, KCNK15, NWD1, ZNF446, SLC49A4, ANGPTL7, MAGIX, GNAT3, ABLIM3, LYSMD2, KCP, SLC26A4, GARS1,
CHAF1B, TPO, SFTPD, PLIN4, TEX48, ARMC3, REX1BD, SEC14L5, KIF4B, MRPS5, TTC21A, HIPK2, NTSR1, SULT1C4, TMEM200B, CCN3, SAYSD1, ZDHHC11B, WASHC5, IL15RA, ACKR4, ADAM15, HEPHL1, PLA2G6, LRRC19,
NPLOC4, KLK15, LYG2, SLC16A13, TENT5D, TGM1, SNX9, MYOM2, GFRA3, FRY, ARHGDIG, ITGA5, SLBP, KCNIP4, IRF9, ITPRID1, C2CD4C, SERPINI2, ZNF610, USP26, GDNF, GJD3, ELMOD1, SPMIP10, CD70,
CABP7, NUDT19, CNGB3, SEMA7A, COLEC10, ZMAT3, TIGAR, OR56A3, PSG8, PHYHIPL, BET1L, GORASP2, ILDR2, CCL2, SLC1A2, PPP1R3D, CLDN15, C16orf89, SYCE1L, TRHR, ZSWIM1, ZNF442, SHROOM4, SERF1B, CST4,
DOHH, NDST2, KLC3, MSR1, CSPG5, PCDHA5, MYL7, ARIH2, PLAGL1, TUBGCP5, ANKDD1B, SDR9C7, CIMIP5, SPMAP1, GPC1, LOC124906010, HCK, RABGGTA, IQCC, SAMD10, RELA, DKKL1, ARHGAP30, SCRT2, BCL2L1,
WDR31, SCART1, RNF112, PCBD1, NBPF8, TCL1B, OXER1, RADX, NPIPA5, GOLGA8B, KCTD16, ISY1, TMEM150B, PLEKHA4, MARCHF10, BTN3A3, KCNH2, KBTBD11, CBLIF, MAN2A2, IFFO1, TMEM278, DGAT2L6, RNF183, RASA3,
ALPK1, THNSL2, CATSPERQ, ZNF469, EFCAB5, FLT4, CDH26, NUTM2B, SSPN, ATG4A, SMAP1, MTMR3, SFT2D1, FMO2, FPGT, ISLR, GAPDHS, SLC1A4, DUSP19, OTP, LPIN3, GLIPR1, CTSO, PADI2, SIM1,
GBX2, PCDHA6, OXCT2, KCNJ12, FDXR, TTPA, RBBP5, TAC1, ZNF3, ARMCX6, MBOAT7, GHRL, NUDT17, TDRD5, CMIP, CYB5R1, S1PR3, THOC3, WDR75, CDC42EP1, IFIT1, TUT1, BSX, GABRA1, DYDC1,
OTOF, EVI2B, NKD2, CFAP58, CHST1, DNAH2, ERCC1, GPR87, SPINK2, TRPC7, ZNF570, ZNF219, CNOT2, ARHGEF3, MROH8, IFNGR1, FOXO1, LHX8, ACTL8, GTF2IRD2, GAMT, CLEC2L, C9, HSPB6, ADH6,
ZNF33B, PEX11G, ZNF517, TSHR, PKMYT1, BORCS6, PDF, KCNK7, TRAF3, LRWD1, SMOX, DIABLO, SLC22A9, MAGEB3, TAL2, DLX4, PLA2G15, TMEM191C, MYH3, FOXP2, C1QTNF7, LOC124902436, GOLGA6L7, ALDH1B1, FAM43A,
ZNF251, GPR149, TEKT3, CEBPZ, GPRASP1, IL2RA, IFI35, CAPRIN1, SAXO5, GPRIN1, MFSD2B, BEND6, C3orf18, IFIH1, CALY, BRICD5, MBD2, SMIM18, NRG4, CLUH, HDDC2, NECTIN4, NDRG2, BRDT, SNAI1,
PIK3C2G, CEP170B, KCNE2, TTYH3, HTATIP2, CHTF8, SYNM, GNMT, MECP2
